# CPC011 VCAP 24H-linezolid-10.0

Organism: Homo sapiens
Source: Enrichr library LINCS L1000 Chem Pert
Set type: genes differentially expressed after treatment with a drug or compound
Resource: https://clue.io/

Up-regulated or higher (30):
- ADH5 (alcohol dehydrogenase 5 (class III), chi polypeptide)
- AP1S2 (adaptor related protein complex 1 subunit sigma 2)
- ARL4A (ARF like GTPase 4A)
- ASB8 (ankyrin repeat and SOCS box containing 8)
- ASGR2 (asialoglycoprotein receptor 2)
- ATF7IP (activating transcription factor 7 interacting protein)
- ATP11B (ATPase phospholipid transporting 11B (putative))
- ATP6V0C (ATPase H+ transporting V0 subunit c)
- BCR (BCR activator of RhoGEF and GTPase)
- BHLHE40 (basic helix-loop-helix family member e40)
- CAPN1 (calpain 1)
- CASKIN2 (CASK interacting protein 2)
- CCL5 (C-C motif chemokine ligand 5)
- CYP2A7 (cytochrome P450 family 2 subfamily A member 7)
- CYTH1 (cytohesin 1)
- EHMT1 (euchromatic histone lysine methyltransferase 1)
- ELAVL2 (ELAV like RNA binding protein 2)
- ENC1 (ectodermal-neural cortex 1)
- EVA1B (eva-1 homolog B)
- INTS3 (integrator complex subunit 3)
- JPT2 (Jupiter microtubule associated homolog 2)
- KRT5 (keratin 5)
- ME2 (malic enzyme 2)
- OR1D2 (olfactory receptor family 1 subfamily D member 2)
- POLD4 (DNA polymerase delta 4, accessory subunit)
- PROS1 (protein S)
- SMARCA4 (SWI/SNF related BAF chromatin remodeling complex subunit ATPase 4)
- STXBP1 (syntaxin binding protein 1)
- TBC1D1 (TBC1 domain family member 1)
- XK (X-linked Kx blood group antigen, Kell and VPS13A binding protein)

Down-regulated or lower (21):
ACSF2 APLNR ATXN10 AURKA CAPNS1 CCKBR CDKN2D CEBPE CYP39A1 DCAF11 DDB2 INVS LEPR NRP1 PAK4 PLEKHH3 SKIC2 SMNDC1 SYTL2 TAF7L ZXDC
